Organism: Rattus norvegicus
Source: Enrichr library DrugMatrix
Set type: genes differentially expressed in rat or human cells and tissues after a compound
Resource: https://ntp.niehs.nih.gov/drugmatrix/

Up-regulated or higher (283):
Clta Isg20l1 Acaa2 RGD1309362 Nipsnap3a Gsta2 Llph-ps1 Pex13 Smad5 Atp6v1c1 Cideb Mtss1 Fth1 SULT1C1 Rpl12 Desi2 Use1 Zfp354a Uqcc2 Palm2akap2 Eif3a Abhd8 Clpx Decr1 Akap4
Grpel2 Pabir1 Upb1 Gtf2h5 Ctsl Glul Dapk1 Nlgn2 Ugdh Emc3 Mrpl45 C9 RGD1565157 Dynlt3 Pecr Ndufb5 Mrps33 Tgoln2 Ndufs2 Churc1 Jmjd1c Hadh Bmpr2 Rapsn Ibsp
Fam120c Ube2b Ddc Cfl1 Actr10 Sqor Depp1 Icam1 Mrpl43 Klf9 Etf1 Vmp1 Nupr1 Itih4 Retreg1 Znrf1 Dnajc3 Ncoa1 Sod2 Jade1 Dync1i2 Loxl2 Fam133b Ddx6 Hibadh
Lrp6 Enc1 F5 Id2 Cars1 Psmb4 Dnajc15 Ndufv2 Ciao2b Lamtor2 Mtdh Rdh7 Wdfy1 Tmem205 Wdr13 Serpina3c Echs1 Ankrd13c C5h1orf50 Adtrp Nptxr Rpl23 Mxd4 Ndufb2 Rpl35a
Rsl1d1 Ccl22 Paics Auh Zeb1 Tmed9 Pts Uqcrh Manf Park7 Gars1 Cth Wdr37 Zcchc7 HSD3B Lamp1 As3mt Ifrd1 Ndufb7 Usp7 Nus1 Qki Ndufa3 Ndufs6 Cstb
Rbis Lamp2 Zfand6 Creg1 Vps51 Adora3 Faap24 Capn6 Papola Mrpl15 Banf1 Cxxc5 Sult1a1 Vdac3 Pck1 Ccnt2 Irf2bpl Fyttd1 Farsb Pklr Rps7-ps20 Btg2 Mogs Fmo5 Rps10
Txnip Sppl2a Ybx1 Fabp7 Hspa5 Ndufb11 Pon1 Hdac1 Rpl6 Id4 Rps5 Ca3 Dnajb9 Abcb10 Peli1 C5l1 C10h5orf15 Sephs2 Med1 Pdlim5 Chst10 Galnt2 Foxa3 Tmem183a Ghdc
Eif3h Zfhx4 Psma4 Rbbp7 Rnase4 Rpp25l Cblb Cib2 Mag Tcf4 Gadd45gip1 Zdhhc20 Arl8b Atp6v1a Cyp51 Akr7a3 Tmem256 Inhbe Slc38a4 Prodh2 Sert1 Tmem50a Glyatl2 Psme2 Etfb
Ppp1r3c Hmga2 Spop Psma6 Klf6 Glrx3 Araf Hnrnpk Exosc4 Ddx24 Sorbs2 Ang Stard10 Cpne3 Pfdn2 Lman1 Rps20 Acsl4 Pdlim1 Fam162a Spp2 RGD1561181 Chdh Prph Gdf15
Jun Mgst1 Scn4a Mrpl18 Maf Zfp148 Popdc2 Enpp3 Osgin1 Rbp1 Stt3b Thap3 Idi1 Ugt2b15 Capn15 Tacr1 Cisd1 Glod5 Prelid1 Nme2 Cldnd1 Copb1 Cisd2 Stat3 Sc5d
Dyrk2 Selenoi Insig2 Cpb2 Secisbp2l Bckdhb Apoa2 Rps8 Psmd2 Csde1 Atp5mf Ikzf5 Tmem147 Alcam Wbp1l Ptcd3 Klhl24 Atp6v0b Rexo2 Mef2a Mmp2 Alb Erlec1 Kank1 Atp2b1
Bola1 Srd5a2 Mrps5 Oxr1 Ran Tmed10 Pacc1 Copz1

Down-regulated or lower (317):
Abcb11, Abcc2, Abcc6, Abhd14b, Acaa1b, Acadl, Acads, Acly, Acox1, Acsl1, Adh1c, Adi1, Adra2b, Ahcy, Akr1c14, Akr1d1, Aldh3a2, Amacr, Anapc2, Apcs, Apoa1, Apoa5, Apoc1, Apoe, Arap1,
Arf4, Arf5, Asgr1, Asgr2, Asic3, Aspg, Atp5f1d, Atp5mc3, Atp5pb, Azgp1, Baat, Bri3, Bsg, Bzw1, C1qa, C1s, C3, C4bpa, C4bpb, Canx, Cbs, Ccdc47, Ccl6, Ccng1, Cd74,
Cdc50a, Cdh1, Cdo1, Cebpa, Ces1c, Cfi, Cldn3, Cmbl, Cmpk1, Col18a1, Comt, Copb2, Cops9, Cox18, Cox5a, Cox7b, Cp, Cpq, Crem, Csrp1, Ctsc, Cxcl12, Cyb5a, Cyp1a2, Cyp2a2,
Cyp2c11, Cyp2c22, Cyp2c6, Cyp2e1, Cyp4f6, Dgat2, Dhrs1, Dmgdh, Dnaja2, Uox, Dpyd, Dpys, Dram2, Dstn, Dus1l, Dynll1, Ebp, Ei24, Eif2s1, Eif4a1, Eif4e2, Eif5, Ephx1, Fads1, Fads2,
Fah, Fasn, Fbp1, Fbxw5, Fcgrt, Fcna, Fetub, Fmo1, Ftcd, Furin, G0s2, Gamt, Gbe1, Gc, Gcgr, Gckr, Gdi2, Gemin6, Gjb1, Gls2, Gne, Gnmt, Grhpr, Grpel1, Gstm1, Gsta3,
Haao, Hacl1, Hal, Hao2, Hmgn1, Hp, Hprt1, Hsd17b2, Hsd17b6, Hsd3b7, Hspa8, Hspb8, Hspe1, Hyls1, Id3, Immt, Inmt, Itih3, Itpa, Ivd, Kat2b, Kcna2, Kdelr2, Khk, Pnp,
Kmt2b, Kynu, Lcat, Ldha, Ldhal1, LOC120101643, LOC366772, Lrp1, Lsr, Luc7l2, Maob, Map2k5, Masp2, Mat1a, Mgat1, Mgat4b, Mgmt, Mpc1, Mpnd, Mpst, Mrpl16, Mrpl32, Msrb1, Mtarc2, Mtch2,
Myh9, Napa, Ncln, Ndufb8, Ndufs7, Nedd4, Nedd8, Nfe2l2, Nit2, Nlrp6, Nnt, Npc2, Nr1h3, Nrep, Nsdhl, Oaf, Oas1k, Onecut1, Orm1, P4hb, Pah, Pbld1, Pcbp1, Pccb, Pdia3,
Pdia4, Perp, Pfkfb1, Pgap6, Pgk1, Pgrmc1, Pigr, Pitpnb, Plac8, Plbd2, Plg, Polr2i, Pon2, Ppa1, Ppif, Prdx2, Prdx4, Prkd3, Proc, Psmb7, Psmd3, Pttg1ip, Pxmp4, Rab5if, Rai14,
Raly, Rarres2, Rbm8a, Rdh16, RGD1565889, Rida, Rnf10, Rnf5, Rpl10, Rps11, Rps15, Rps3a, Rps6, Rpsa, Sar1b, Sccpdh, Sdc2, Sdf2l1, Sec11a, Sec22b, Selenof, Selenop, Serp1, Serpina10, Serpina11,
Serpina3m, Serpina3n, Serpind1, Serping1, Shmt2, Sigmar1, Slc10a1, Slc17a5, Slc19a2, Slc22a18, Slc22a7, Slc25a10, Slc25a25, Slc25a3, Slc27a2, Slc2a2, Slc34a2, Slc38a3, Slc6a13, Slc7a9, Smco4, Snw1, Sparc, Spcs3, Spon2,
Sptbn1, Srd5a1, Srsf5, Ssna1, Stac3, Stap2, Stat2, Sub1, Sult1e1, Sult2a1, Tardbp, Tbca, Tfg, Tln1, Tmbim6, Tmed2, Tmem14c, Tmem176a, Tmem97, Trak1, Tram1, Trir, Trrap, Tsc22d1, Tsku,
Tspan12, Tst, Tubb4b, Ube2l6, Ubqln1, Ugp2, Urah, Uso1, Usp18, Usp38, Vegfa, Vkorc1, Vtn, Wbp2, Ywhag, Zfp598

Set: Ethylene Glycol-352 mg/kg in Water-Rat-Liver-5d
